Organism: Homo sapiens
Source: Enrichr library LINCS L1000 Chem Pert
Set type: genes differentially expressed after treatment with a drug or compound
Resource: https://clue.io/

Up-regulated or higher (118):
ACO2, ACOX1, ACSF2, ADAP1, ADRA1A, ALG8, AP2B1, APLNR, ARHGAP33, ATP6V0A1, AURKA, BATF, BNIP3, C1QA, C1QB, CA4, CACYBP, CBFA2T2, CBLL1, CCL2, CEP76, CHRDL1, CLPX, CNDP2, CPA2,
CPD, CPNE6, CPOX, CRYGB, CRYGC, CSK, CWH43, CYP1A2, DICER1, DLGAP1, DLGAP4, DPF2, DSG2, DTL, EPS8L1, FAM234B, FBXO9, GABPB1, GNB5, GPATCH8, GSAP, GTF2H2B, HBB, HS3ST3A1, HSP90B1,
HTR5A, IL16, INO80B, INTS9, IPPK, ITGA2B, ITGA7, ITIH3, ITPK1, ITPKA, JAK3, KAT8, KAZN, KCNMA1, KDM4A, KERA, KIF1B, KLHL27, LHX1, LOC100499177, MACF1, MAPK1IP1L, MISP, MLEC, MPZL1,
MSX1, NCAPD2, NCK1, NEMP1, NFATC3, NFIB, NFKBIB, NOS3, NOTCH1, NPAS1, NPR1, NR0B1, NR4A2, OSM, OTOF, PDK3, PGAM1, PHKA1, PIP4K2A, PLCE1, PSG3, PSMD10, PTMA, RFC5, RPL28,
SIGLEC8, SPICE1, STUM, TANK, TAPBPL, TBC1D1, TCP11L1, TEAD3, TLR5, TNK2, WASHC3, ZNF783, ZNF787, ZNF79, ZNF83, ZNHIT2, ZNHIT3, ZNHIT6

Down-regulated or lower (69):
PLEKHJ1 CCHCR1 IGFBP2 EVA1B BTG3 CXCR1 PRKACA RAI14 EXT2 FAM149B1 RFC2 GTSE1 STK25 CDKN2D CARTPT ADSS2 CDIP1 CUL5 COL6A1 ARL4C CFLAR EIF2S2 CHRNG CCL5 ARID5B
HFE REX1BD NOLC1 ANGPT2 PAX8 KXD1 DHDDS NSUN6 CHD7 ACYP2 ESRRA QTMAN COASY MAMLD1 ASAP3 CHRNA1 BUB1 CACNB1 EHMT1 RNMT RAB3A AKR1C1 HADHB ABCA12 IGFBP1
BRD4 ARHGAP15 FOS YJU2 ADAMTSL3 SBSPON CXCR3 DPT HTRA1 DPY19L2P2 ABHD5 ANKRA2 VCAN CNNM1 HCG4B CD7 ESRP2 ATP4A EIF4E2

Gene set: CPC006 HA1E 24H-trifluoperazine dihydrochloride-10.0
